AZD-7648_HepG2/C3A
Homo sapiens, Harmonizome dataset Tahoe Therapeutics Tahoe 100M Perturbation Atlas

AZD-7648 perturbation in HepG2/C3A cell line (Tahoe Therapeutics)

Set type: drug perturbation
Association: gene-drug perturbation associations by differential expression of gene following drug perturbation
Measurement: gene expression by RNA-seq

Increased expression (100):
- ERRFI1 (ERBB receptor feedback inhibitor 1)
- PLCB1 (phospholipase C beta 1)
- ITGA2 (integrin subunit alpha 2)
- SVIL (supervillin)
- SPTBN1 (spectrin beta, non-erythrocytic 1)
- SERPINA1 (serpin family A member 1)
- HIVEP2 (HIVEP zinc finger 2)
- TIMP1 (TIMP metallopeptidase inhibitor 1)
- APOB (apolipoprotein B)
- DCBLD2 (discoidin, CUB and LCCL domain containing 2)
- IGFBP1 (insulin like growth factor binding protein 1)
- C3 (complement C3)
- SAMD4A (sterile alpha motif domain containing 4A)
- PAWR (pro-apoptotic WT1 regulator)
- AFDN (afadin, adherens junction formation factor)
- FOXP1 (forkhead box P1)
- LRRTM4 (leucine rich repeat transmembrane neuronal 4)
- MACF1 (microtubule actin crosslinking factor 1)
- MYH9 (myosin heavy chain 9)
- DSPP (dentin sialophosphoprotein)
- FAM107B (family with sequence similarity 107 member B)
- EIF3A (eukaryotic translation initiation factor 3 subunit A)
- ASAP2 (ArfGAP with SH3 domain, ankyrin repeat and PH domain 2)
- RAI14 (retinoic acid induced 14)
- DST (dystonin)
- MAP4K4 (mitogen-activated protein kinase kinase kinase kinase 4)
- ELL2 (elongation factor for RNA polymerase II 2)
- BHLHE40 (basic helix-loop-helix family member e40)
- CEMIP2 (cell migration inducing hyaluronidase 2)
- SLC2A3 (solute carrier family 2 member 3)
- NRIP1 (nuclear receptor interacting protein 1)
- ARHGAP9 (Rho GTPase activating protein 9)
- RALGAPA2 (Ral GTPase activating protein catalytic subunit alpha 2)
- RUNX1 (RUNX family transcription factor 1)
- FAT1 (FAT atypical cadherin 1)
- NEDD4L (NEDD4 like E3 ubiquitin protein ligase)
- PSME4 (proteasome activator subunit 4)
- NPM1 (nucleophosmin 1)
- TGFBR2 (transforming growth factor beta receptor 2)
- GRB10 (growth factor receptor bound protein 10)
- ANO6 (anoctamin 6)
- EEF1A1 (eukaryotic translation elongation factor 1 alpha 1)
- UBR4 (ubiquitin protein ligase E3 component n-recognin 4)
- MALT1 (MALT1 paracaspase)
- DOCK4 (dedicator of cytokinesis 4)
- APLP2 (amyloid beta precursor like protein 2)
- ABTB3 (ankyrin repeat and BTB domain containing 3)
- CORO1C (coronin 1C)
- KYNU (kynureninase)
- RASA2 (RAS p21 protein activator 2)
- SORL1 (sortilin related receptor 1)
- NKD1 (NKD inhibitor of Wnt signaling pathway 1)
- QKI (QKI, KH domain containing RNA binding)
- SMAD3 (SMAD family member 3)
- PPP1R15A (protein phosphatase 1 regulatory subunit 15A)
- FNDC3B (fibronectin type III domain containing 3B)
- AFF1 (ALF transcription elongation factor 1)
- DIAPH1 (diaphanous related formin 1)
- KLF6 (KLF transcription factor 6)
- HSP90AB1 (heat shock protein 90 alpha family class B member 1)
- TMEM181 (transmembrane protein 181)
- RB1CC1 (RB1 inducible coiled-coil 1)
- UACA (uveal autoantigen with coiled-coil domains and ankyrin repeats)
- DSCAM (DS cell adhesion molecule)
- TOP1 (DNA topoisomerase I)
- SHB (SH2 domain containing adaptor protein B)
- FRMD5 (FERM domain containing 5)
- JMJD1C (jumonji domain containing 1C)
- ITGB1 (integrin subunit beta 1)
- DOCK5 (dedicator of cytokinesis 5)
- SIK3 (SIK family kinase 3)
- ACSL5 (acyl-CoA synthetase long chain family member 5)
- HSPA8 (heat shock protein family A (Hsp70) member 8)
- PPP3CA (protein phosphatase 3 catalytic subunit alpha)
- CTNND1 (catenin delta 1)
- SPATS2L (spermatogenesis associated serine rich 2 like)
- FNIP1 (folliculin interacting protein 1)
- EIF4B (eukaryotic translation initiation factor 4B)
- PLOD2 (procollagen-lysine,2-oxoglutarate 5-dioxygenase 2)
- TBC1D8 (TBC1 domain family member 8)
- EIF4G2 (eukaryotic translation initiation factor 4 gamma 2)
- TNS1 (tensin 1)
- RBM39 (RNA binding motif protein 39)
- SMURF2 (SMAD specific E3 ubiquitin protein ligase 2)
- FBF1 (Fas binding factor 1)
- VMP1 (vacuole membrane protein 1)
- SOX9 (SRY-box transcription factor 9)
- NPTN (neuroplastin)
- LUC7L3 (LUC7 like 3 pre-mRNA splicing factor)
- RTN4 (reticulon 4)
- GAREM1 (GRB2 associated regulator of MAPK1 subtype 1)
- TPM1 (tropomyosin 1)
- BZW1 (basic leucine zipper and W2 domains 1)
- SDC4 (syndecan 4)
- MDM2 (MDM2 proto-oncogene)
- ZBTB38 (zinc finger and BTB domain containing 38)
- RBM25 (RNA binding motif protein 25)
- NFE2L1 (NFE2 like bZIP transcription factor 1)
- CCL20 (C-C motif chemokine ligand 20)
- KAT6A (lysine acetyltransferase 6A)

Decreased expression (100):
- IGF2 (insulin like growth factor 2)
- SERPINA3 (serpin family A member 3)
- APOA2 (apolipoprotein A2)
- TPT1 (tumor protein, translationally-controlled 1)
- FTL (ferritin light chain)
- GAPDH (glyceraldehyde-3-phosphate dehydrogenase)
- PLIN2 (perilipin 2)
- HMGA1 (high mobility group AT-hook 1)
- RPS24 (ribosomal protein S24)
- RPLP1 (ribosomal protein lateral stalk subunit P1)
- ENO1 (enolase 1)
- RPL35A (ribosomal protein L35a)
- CP (ceruloplasmin)
- RPL37A (ribosomal protein L37a)
- RPS8 (ribosomal protein S8)
- ISG15 (ISG15 ubiquitin like modifier)
- AHSG (alpha 2-HS glycoprotein)
- NPAS2 (neuronal PAS domain protein 2)
- RPL23 (ribosomal protein L23)
- SCD (stearoyl-CoA desaturase)
- EGR1 (early growth response 1)
- RPS25 (ribosomal protein S25)
- TMSB10 (thymosin beta 10)
- TPM4 (tropomyosin 4)
- SOS1 (SOS Ras/Rac guanine nucleotide exchange factor 1)
- SERPINE1 (serpin family E member 1)
- RPL31 (ribosomal protein L31)
- RPS27A (ribosomal protein S27a)
- RPS13 (ribosomal protein S13)
- RPS19 (ribosomal protein S19)
- GMDS (GDP-mannose 4,6-dehydratase)
- PTMA (prothymosin alpha)
- PKM (pyruvate kinase M1/2)
- RPS23 (ribosomal protein S23)
- RPS29 (ribosomal protein S29)
- APOA1 (apolipoprotein A1)
- RPL9 (ribosomal protein L9)
- RPL11 (ribosomal protein L11)
- APOE (apolipoprotein E)
- RPL12 (ribosomal protein L12)
- MCL1 (MCL1 apoptosis regulator, BCL2 family member)
- RNF213 (ring finger protein 213)
- IFI6 (interferon alpha inducible protein 6)
- NDRG1 (N-myc downstream regulated 1)
- HSP90B1 (heat shock protein 90 beta family member 1)
- ACTG1 (actin gamma 1)
- RPLP2 (ribosomal protein lateral stalk subunit P2)
- TMEM123 (transmembrane protein 123)
- RPLP0 (ribosomal protein lateral stalk subunit P0)
- TM4SF1 (transmembrane 4 L six family member 1)
- S100A9 (S100 calcium binding protein A9)
- ROBO1 (roundabout guidance receptor 1)
- EHBP1 (EH domain binding protein 1)
- P4HA1 (prolyl 4-hydroxylase subunit alpha 1)
- IER3 (immediate early response 3)
- RPL34 (ribosomal protein L34)
- PERP (p53 apoptosis effector related to PMP22)
- RPL28 (ribosomal protein L28)
- RPS21 (ribosomal protein S21)
- LYZ (lysozyme)
- GK (glycerol kinase)
- RPS11 (ribosomal protein S11)
- CAMK2N1 (calcium/calmodulin dependent protein kinase II inhibitor 1)
- IFITM1 (interferon induced transmembrane protein 1)
- RPS16 (ribosomal protein S16)
- ACSL4 (acyl-CoA synthetase long chain family member 4)
- IFI27 (interferon alpha inducible protein 27)
- SOX5 (SRY-box transcription factor 5)
- RPS10 (ribosomal protein S10)
- RPS14 (ribosomal protein S14)
- HLA-A (major histocompatibility complex, class I, A)
- RBCK1 (RANBP2-type and C3HC4-type zinc finger containing 1)
- RPL27A (ribosomal protein L27a)
- APOC1 (apolipoprotein C1)
- P4HB (prolyl 4-hydroxylase subunit beta)
- CTSD (cathepsin D)
- HLA-B (major histocompatibility complex, class I, B)
- RPS5 (ribosomal protein S5)
- IFITM3 (interferon induced transmembrane protein 3)
- PLA2G2A (phospholipase A2 group IIA)
- ARFGEF3 (ARFGEF family member 3)
- CALR (calreticulin)
- PABPC1 (poly(A) binding protein cytoplasmic 1)
- RPL38 (ribosomal protein L38)
- ZHX2 (zinc fingers and homeoboxes 2)
- GNAS (GNAS complex locus)
- RPL36A (ribosomal protein L36a)
- PDIA3 (protein disulfide isomerase family A member 3)
- SCN9A (sodium voltage-gated channel alpha subunit 9)
- S100A6 (S100 calcium binding protein A6)
- PTTG1IP (PTTG1 interacting protein)
- CST3 (cystatin C)
- GPC6 (glypican 6)
- EML4 (EMAP like 4)
- RPL27 (ribosomal protein L27)
- ETFB (electron transfer flavoprotein subunit beta)
- AMBP (alpha-1-microglobulin/bikunin precursor)
- RPL7A (ribosomal protein L7a)
- MAML2 (mastermind like transcriptional coactivator 2)
- MX2 (MX dynamin like GTPase 2)
